CPC009 VCAP 6H-BRD-K92981876-10.0
Homo sapiens, Enrichr library LINCS L1000 Chem Pert

Set type: genes differentially expressed after treatment with a drug or compound
Resource: https://clue.io/

Up-regulated or higher (50):
- ABL1 (ABL proto-oncogene 1, non-receptor tyrosine kinase)
- ADH5 (alcohol dehydrogenase 5 (class III), chi polypeptide)
- APOE (apolipoprotein E)
- ARHGAP28 (Rho GTPase activating protein 28)
- ASPH (aspartate beta-hydroxylase)
- BATF (basic leucine zipper ATF-like transcription factor)
- CA12 (carbonic anhydrase 12)
- CACYBP (calcyclin binding protein)
- CBFA2T2 (CBFA2/RUNX1 partner transcriptional co-repressor 2)
- CCDC22 (CCC complex scaffolding subunit CCDC22)
- CCR9 (C-C motif chemokine receptor 9)
- CDC20 (cell division cycle 20)
- CFAP45 (cilia and flagella associated protein 45)
- CHRDL1 (chordin like 1)
- CIZ1 (CDKN1A interacting zinc finger protein 1)
- CLCN7 (Cl-/H+ antiporter 7)
- CLPX (caseinolytic mitochondrial matrix peptidase chaperone subunit X)
- CLTA (clathrin light chain A)
- CORO1A (coronin 1A)
- CPNE1 (copine 1)
- CRISP1 (cysteine rich secretory protein 1)
- DLGAP1 (DLG associated protein 1)
- DSG2 (desmoglein 2)
- EDA2R (ectodysplasin A2 receptor)
- ELAVL1 (ELAV like RNA binding protein 1)
- EP400 (E1A binding protein p400)
- EPPK1 (epiplakin 1)
- ERC2-IT1 (ERC2 intronic transcript 1)
- FRZB (frizzled related protein)
- GATA3 (GATA binding protein 3)
- GMNN (geminin DNA replication inhibitor)
- GNB5 (G protein subunit beta 5)
- GPR12 (G protein-coupled receptor 12)
- MSH6 (mutS homolog 6)
- MYDGF (myeloid derived growth factor)
- NAXD (NAD(P)HX dehydratase)
- NOTCH1 (notch receptor 1)
- NPEPL1 (aminopeptidase like 1)
- PROM1 (prominin 1)
- PRY (PTPN13 like Y-linked)
- PTPRC (protein tyrosine phosphatase receptor type C)
- RELB (RELB proto-oncogene, NF-kB subunit)
- RPA1 (replication protein A1)
- RPL18 (ribosomal protein L18)
- RREB1 (ras responsive element binding protein 1)
- SOX11 (SRY-box transcription factor 11)
- SPINK2 (serine peptidase inhibitor Kazal type 2)
- SPP1 (secreted phosphoprotein 1)
- TENT4A (terminal nucleotidyltransferase 4A)
- ZNF821 (zinc finger protein 821)

Down-regulated or lower (12):
ALDH1A2, COPZ2, CUL9, HLA-DOA, IFT81, RASA1, ZNF783, ZSCAN5A, ZSWIM1, ZWILCH, ZXDB, ZXDC
